GSE37248 FXR-Overexpression Mm Chip WAT
Homo sapiens, Enrichr library Diabetes Perturbations GEO 2022

Study: GSE37248
Set type: genes differentially expressed in disease samples or models against controls
Resource: https://appyters.maayanlab.cloud/#/Gene_Expression_T2D_Signatures

Up-regulated or higher (210):
CLUH, SLC1A3, DOCK11, HOXC8, TCF7L2, PPP2R1B, SMOC1, THBS2, SIK2, ENPP2, AGT, COX4I1, LGALS12, RNF144B, HSD17B10, NDRG1, PDZD2, PPARG, ALAD, TIMM21, FBXO45, YPEL5, SCTR, CITED2, DERL1,
PNISR, PCCB, RPS15, THBS1, SNRK, TMEFF1, CRAT, GPAT4, DBP, AMOTL2, POR, ADIPOR2, ELMOD3, PPM1K, FBXO21, ADIPOQ, NFIA, THBD, OSBPL11, USHBP1, MOGAT1, PDE3B, IVNS1ABP, PTPRM, APCDD1,
CHST15, ANKEF1, EPHX2, ST6GALNAC5, MYCL, IVD, CXCL9, MMP9, SLC27A1, RPS18, DHRS7B, ABCA1, ASPNAT, LPAR6, CAMKV, GSTT2, PPA1, S100A1, RARRES1, ACVR1C, ACO1, TST, BNIP3, ADGRF5, NET1,
CSAD, PYGB, RPL36, ALDH2, MCCC1, FAM13A, HEXIM1, GYS1, UQCRC2, CYYR1, SMARCC2, UCK1, RHBDL1, B3GALT2, PCSK6, LAMA4, LNPEP, SDHA, CHST1, NR1D1, GPX3, CRLS1, PODN, MGST3, BCAT2,
EBF1, SH2B2, BCKDHA, CFD, LMAN2L, GTPBP10, TMEM134, TSPO, VEGFB, PGM2, GPX1, NNAT, LRIG1, SRRM2, CYP2E1, FABP4, ANGPT1, SLC20A2, SLCO2B1, EBF2, ADHFE1, THRAP3, FGF10, ACACB, TXNIP,
TMEM140, PRTN3, DDX5, PFKFB1, HCAR1, ACOT2, BTG1, PIK3CB, ZBTB16, DBT, CCNL2, ANGPTL2, RBP7, NDUFS7, BLCAP, ART3, GRHPR, INMT, SLC43A1, PRODH, SOD1, CEBPA, TSPAN12, GPAM, ECHS1,
IRS1, TNS2, CD300LG, DLC1, BTNL9, ACSM3, DOCK9, NEGR1, ECI1, BCKDHB, PLIN1, CLDN5, PCK1, PDK2, MCCC2, KLHL2, CYP4B1, SLC22A23, GADD45G, RNF125, ADIG, ETFB, ECH1, GRB14, SLC2A13,
CHDH, C2, HIPK3, GREM2, DKC1, ADRB3, ALDH6A1, SFXN1, BAG4, PIM3, RGCC, NCOR1, PRKAA1, DENND2D, ACER2, GSTT1, BHMT, SUN2, APOL6, ACSM5, SCN7A, GZF1, INSR, CHRDL1, LPIN1,
KLB, PHKA2, RPL23A, GPIHBP1, SLC5A6, LAMB1, TAB3, EEPD1, HK2, GPD2

Down-regulated or lower (210):
ABAT ACLY ACSS2 ACTA1 ACTA2 ADAM23 ADAM7 ADAMTS15 ADAMTS2 ADAMTSL2 ALDH3B2 ALG3 ALOX15 ANXA1 ANXA2 ATP2A3 ATP6V0A1 ATP8B3 BCAR3 BGN BMP3 C7 CD52 CD68 CES5A
CFB CILP COL15A1 COL1A1 COL1A2 COL3A1 COL4A1 COL4A2 COL5A3 COL6A1 COL6A2 COL6A3 COL6A5 COL8A1 COMT CPXM2 CRISP1 CRTAC1 CRYAB CTSD CTSL CTSS CUZD1 CX3CR1 CYB561
CYB5B CYGB CYP1B1 DAP DDR1 DENND4A DGAT2 DMPK DOCK8 DPYSL3 ECM1 ELN ELOVL6 EMP3 ENO1 ENPP1 EPHX1 ERBB2 FADS2 FADS3 FAM20C FASN FBLN1 FBLN2 FBLN5
FBN1 FGF1 FGF13 FHL1 FMO2 FMR1 FSTL1 FSTL3 FUCA2 GAS1 GATM GDF10 GPC1 GPD1 GPNMB GSTM5 GYS2 HMGCS1 HR HSPB7 HSPH1 HTRA3 IFI30 IGFALS IGFBP5
INHBA INSIG1 IQGAP2 ISLR ITGA5 ITGA7 ITGBL1 ITM2A ITPK1 KCNJ15 KCNK1 KRT8 LBP LCN2 LCTL LEP LGALS3 LGMN LIPF LOX LOXL1 LTBP4 LUM LYVE1 MAL2
MATN2 ME1 MEST MFAP2 MFAP4 MFAP5 MFGE8 MGP MMP12 MMP2 MOGAT2 MRC2 MUSTN1 MXRA8 NEDD9 NOTCH4 NPL NRIP2 NSDHL OLFML2B OLFML3 ORM1 OXTR PAM PAQR9
PCOLCE PCYOX1 PDE11A PDE7B PDGFRA PDGFRL PEG10 PGD PMEPA1 PPIC PRELP PRM2 PTGER3 PTGES PTPRK RBP1 RCN3 RET RPS12 S1PR3 SACK1A SEMA3C SERPINE1 SERPINF1 SERPINH1
SFRP1 SFRP5 SIGMAR1 SLC22A4 SLC35F2 SLC5A7 SLCO2A1 SMCP SORL1 SPINK8 SPINT2 SPON1 SPP1 SRPX2 STAB1 SYMPK SYP TGFB3 TLCD2 TMEM38B TMEM45B TNFRSF21 TNXB TPI1 TSPAN17
TUBA1A TUBA1C UNC119 VCAN VGLL3 VLDLR VSIG4 VSTM4 WFDC13 ZDHHC2
